Azilsartan
Homo sapiens, Enrichr library Proteomics Drug Atlas 2023

Set type: proteins whose abundance changes after treatment with a compound
Resource: https://www.nature.com/articles/s41587-022-01539-0

Up-regulated or higher (146):
AKT1S1, ARHGAP19, ATAD5, ATG4D, BARD1, BOLA1, BORA, BRCA1, BRIP1, CCDC138, CCDC77, CCNB2, CCNF, CDC25B, CDC25C, CDC26, CDC34, CDCA7, CDCA7L, CENPF, CENPM, CEP152, CFAP97, CIAO2B, CIZ1,
CLSPN, COA4, COBLL1, COL11A1, CTNNAL1, DES, DIAPH3, DONSON, DPY30, DTNA, DUOX1, DUSP6, E2F8, ERH, ERVMER34-1, ESCO2, ESYT2, EVL, EXO1, FBXO33, FBXO5, FLYWCH1, FOXO1, FRS2, FURIN,
GINS2, GINS4, GPATCH3, H3C1, HAUS1, HAUS4, HELLS, HERPUD1, HNRNPA1, HSBP1, HYPK, IFFO1, INAVA, ISCA2, IVNS1ABP, JPT1, KATNBL1, KBTBD6, KIAA0586, KIF1B, KMT5A, LSM10, MED29, MIS18A, MPHOSPH9,
MRFAP1, MUTYH, MXRA7, NDC80, NFE2L1, NFE2L3, NTN1, OBI1, ODC1, OSER1, OTUB2, PABPC1, PCLAF, PEMT, PHF19, PLIN2, PPTC7, PRELID1, PTMA, PXMP4, RAC3, RAD51AP1, RAD51B, RARG, RMI2,
RNF8, RPL26, RPL37, RPLP1, RRM2, RTL8C, SCARA3, SF3B5, SIK2, SMURF1, SPC24, SPC25, SSNA1, SYDE1, SYTL3, TIMM13, TIMM8B, TIMM9, TIPE1, TMCO6, TOP2A, TOX2, TPGS2, TRAK2, TSTD2,
TTLL4, TWSG1, UBE2G2, UBE2R2, UCK1, UHRF1, VASN, VIM, WDR90, XTBD1, ZBTB9, ZMYND19, ZNF136, ZNF217, ZNF267, ZNF567, ZNF587, ZNF664, ZNF689, ZUP1, ZWINT

Down-regulated or lower (149):
ABCB11, ADGRG1, AGPAT4, ALDOC, ALG14, AMACR, APOE, ATE1, CBR1, CCND3, CCNG1, CDKN1A, CILP2, CLCN2, CLDN3, CLN3, CLSTN3, CPEB2, CYB561, CYP4F11, DCBLD1, DDR1, DEDD, DMTF1, ELOVL6,
EMC10, EMP3, ENDOV, ENTPD2, EPN3, F10, F2, F5, FAN1, FAT1, FBXL15, FDFT1, FGFBP1, FICD, FN1, FRRS1, GDF15, GGT1, GSTA1, GSTM4, HACD1, HAL, HBA1, HDHD3, HID1,
HIF1A, HMGCR, HMOX1, HSD17B7, HSH2D, IER5L, IFNGR1, IGSF8, IQCE, IREB2, ITGB1, JOSD1, KALRN, KDM4B, KDM5B, LANCL3, LRIG2, LRP10, LRRFIP1, LTBR, LYSMD1, MAGEF1, MCFD2, MDM2, MMP14,
MSMO1, MTHFR, MYDGF, NCOA4, NGFR, NIN, NKX2-8, NMRK1, NR4A1, NRBF2, PCBD2, PCSK9, PFKFB1, PFKFB4, PHLDA3, PIP, PLEKHG1, PLEKHG5, PRDM4, PRG4, PRKAA2, PRMT2, PSEN1, RAB24, RABAC1,
RCBTB1, REEP1, RFNG, RNF115, RNF7, ROBO3, SAP30L, SARAF, SC5D, SCNN1A, SDHAF4, SEC11C, SEC61B, SLC27A3, SLC38A9, SMAP1, SQLE, SUCO, SYTL2, SYVN1, TACSTD2, TAGLN, TDG, TIMP3, TM7SF2,
TMEM222, TMEM64, TNFRSF10B, TNFRSF10D, TNFSF9, TOB1, TP53, TPPP, TRIM62, TRMO, TSKU, TSPYL2, TTC31, TTYH3, UBTD1, UGDH, VTN, WWC3, YAF2, YIF1A, ZBTB38, ZMAT3, ZNF525, ZNF865
